Polybrominated Diphenyl Ethers Pbdes GSE111203 4
Homo sapiens, Enrichr library RNAseq Automatic GEO Signatures Human

Study: GSE111203
Set type: genes differentially expressed between conditions of a GEO RNA-seq study

Up-regulated or higher (250):
RHOBTB3, GGT6, DHCR24, CANT1, PDXDC1, TPD52L1, CELSR1, MMAB, CHD9, HMGCR, CERS2, PRUNE2, FOSL2, COL12A1, ASTL, PEG10, JARID2, UNC119, SETD1B, PGLYRP2, YWHAZ, RHOU, TOB1, PACS1, ATP1B1,
DEGS2, SDC2, ZNF185, TACSTD2, AFAP1L2, SYNJ2, HSPB1, CSRP1, NEK8, ACAP3, TBC1D17, PHLDA1, SLC38A12, IL1RAP, ADGRG1, KRT80, MINDY1, DKK1, EHD2, PITPNM2, KCNK6, ELOVL6, CHPT1, SLC25A24, HSD17B7,
SC5D, ALDOA, ABCC3, TMEM164, DDIT4, SOCS3, PDGFB, FOXK2, SATB1, ACSL1, FGFBP2, SULF2, ALOX12B, P2RY2, FDFT1, IGFBP4, PTGES, HMGCS1, KLF10, SYTL5, SERPINA1, TRAF3IP2, CDKN1A, CDON, NCOA1,
GRHL2, IER3, SFN, ACACA, ADCY1, ACSS2, LBHD1, NPC2, SMTNL2, AHNAK, UNC13D, SLC16A3, ARHGEF28, STARD4, CKAP4, LSS, S100A14, MSMO1, TSPAN15, RHOD, ARRDC4, CASZ1, SREBF2, DCDC2, SCARB1,
CHST8, MLXIP, C6orf132, RIMS4, RAB31, S100A10, ARMCX3, ACTN4, SLC22A15, INHBB, C5AR2, GSN, SLC2A1, STARD10, RARA, UBR5, SLC6A6, HR, CELSR2, SCIN, LDLR, RET, BRI3BP, SREBF1, AMZ1,
MVK, SLC3A2, ACLY, CACNA1H, NHERF1, CYP51A1, RNF223, LYPD1, SLC2A6, SEMA3C, TMEM64, FASN, CALB2, ECI1, SDK2, AGR2, EMP2, PARM1, RALGPS2, EPN3, CLIC3, LONRF2, FKBP4, SLC29A2, KRT15,
HSPB8, WWC1, TDRKH, RHOF, ADPRH, ABCA2, RAPGEFL1, COL27A1, DNASE1L2, G6PD, RAB37, TPM1, TRIM2, MDM2, TXNIP, TCEAL4, TTC39A, ANXA9, ABLIM1, TOM1L2, SCD, TMEM120B, PRKCH, PRXL2A, ABCC5,
LRATD1, PCYT2, PABPC4L, FLNB, LPIN1, TM7SF2, SEMA3B, LRIG1, ERG28, ACSS1, NPY1R, KIF12, EBP, ATG16L2, NRCAM, LAPTM4A, DHCR7, CD22, DDR1, ADAMTSL5, GPC1, PLEKHH1, B4GALT1, SYNE4, SBNO2,
KRT19, RAB5B, GREB1L, TBX2, AACS, INSIG1, CXXC5, S100A6, OSBPL9, PREX1, FADS1, CDK19, RP11-599B13.9, MANEAL, LFNG, TRIM36, PDE5A, MTSS2, ELF1, SNX24, IDI1, SP1, RPS6KL1, DYNLT3, ENTREP1,
ULK1, USF2, ME1, CAPN1, QPRT, SLFN5, SLITRK6, TSPAN13, WDR45B, IDH1, EPS15, NPC1, CACNG4, KCNK15, SLC7A5, FDPS, CERCAM, DBI, SQLE, MVD, SLC35E1, NCOR2, SLC25A1, PPP2R2C, LLGL2

Down-regulated or lower (250):
ABCG1, ACE, ADAMTS9, ADARB2, AIF1L, AL513523.1, AL513523.2, AMOTL1, APOD, ASF1B, ATAD2, ATP10D, ATP11C, ATP13A3, ATP2C2, ATXN7, AUTS2, AXIN2, BAK1, BCL2L11, BMP7, BRCA1, BRIP1, BTG2, C1orf226,
C1QTNF6, CBX3, CBX6, CCDC47, CCND1, CCNE2, CD24, CD47, CDC45, CDCA7L, CDH12, CEMIP2, CENPU, CH507-42P11.8, CHD1, CHRD, CLIC5, CLSPN, CLSTN2, CORO2A, COX6C, CRISPLD1, CRYBG1, CTBP2, CYP4F22,
DACH1, DCPH1, DHTKD1, DLC1, DNAJC22, DOCK4, DRD1, DTL, EEIG2, EFEMP1, EHBP1L1, ELOVL2, ELP2, ENO1, EPB41L2, EPS15L1, ESR1, EXO1, FAM107B, FAM111B, FAM53B, FANCA, FANCI, FAT1, FAT4,
FCMR, FEN1, FHL1, GAB2, GABRB2, GEM, GFRA1, GINS1, GINS2, GNAO1, GPR68, GPRC5A, GPRIN3, GREB1, GUCY1A2, HAPLN1, HELLS, HIPK2, HIVEP3, HK2, HLTF, HMCN1, HMGB1, HMGB2, HSDL2,
HSPA8, HUWE1, IGF1R, IL20, INPP4B, INSR, IRX3, ITGB6, ITPR1, JAG1, KAZN, KIF11, KIF13A, KIF13B, KIF23, KITLG, KLHL5, KNTC1, KPNB1, LAMB1, LMNB1, LMX1B, LRP2, LRP4, LUZP2,
MACROH2A2, MALRD1, MAN1A1, MAOB, MAP1B, MATN2, MCM10, MCM2, MCM3, MCM6, MCM7, MED13L, MEX3A, MME, MREG, MSH2, MT-CO1, MTHFD1, MYBL1, MYOF, N4BP3, NASP, NCAPG2, NDRG1, NEDD4L,
NELL2, NFIB, NFKBIZ, NOLC1, NOP56, NPAS3, NPHP3, NQO1, NR3C1, ORC1, OTULINL, PABPC1, PALD1, PCDH19, PCLAF, PCNA, PCSK2, PCSK6, PDE1A, PGM5, PHLDB1, PHLDB2, PIK3R1, PLBD1, PLCD3,
PLK4, PLXND1, PMP22, POLE, POLQ, PPHLN1, PPM1K, PRDX1, PRG4, PTMA, RAD54L, RAN, RASGRP1, RBMX, RBPMS, REL, RETREG1, RFC3, RFC5, RNF145, RPRM, RRM2, SAMD8, SDK1, SEMA6D,
SEPTIN11, SERPINE2, SETBP1, SFXN1, SIDT1, SLC12A2, SLC16A1, SLC24A3, SLC25A30, SLC39A6, SLC6A14, SMC4, SMS, SOX4, SPTSSB, SRGAP3, SRSF2, SRSF3, ST6GALNAC5, STOM, STON1, SULF1, TBC1D9, TCF19, TCOF1,
TENM3, TGIF1, THBS1, THSD4, TIMP3, TK1, TMEM181, TMPO, TMSB10, TOP2A, TPBG, TPM4, TPX2, TSPAN5, TUBA1B, TULP4, TYMS, UBE2T, UHRF1, UNG, URI1, WDHD1, WNT2B, ZNF367, ZWINT
